Organism: Homo sapiens
Source: Harmonizome dataset LINCS L1000 CMAP Signatures of Differentially Expressed Genes for Small Molecules
Set type: small molecule perturbation
Association: gene-small molecule associations by differential expression of gene following small molecule perturbation
Measurement: gene expression by L1000 assay

Increased expression (28):
1060P11.3, AKR1C3, AUTS2, CA12, CDKN1B, CDKN1C, CHI3L1, CITED2, DUSP1, EFEMP1, EFNA1, GCLM, GULP1, HMOX1, HSPA1A, HSPA6, ID3, IGL, ME1, MTUS1, NQO1, ODC1, PIR, S100P, SQSTM1,
TBL1X, TKT, TXNRD1

Decreased expression (18):
- DEFB1 (defensin beta 1)
- DPT (dermatopontin)
- EMP1 (epithelial membrane protein 1)
- ETNK1 (ethanolamine kinase 1)
- FABP7 (fatty acid binding protein 7)
- KMO (kynurenine 3-monooxygenase)
- KRAS (KRas proto-oncogene, GTPase)
- LDLR (low density lipoprotein receptor)
- MAFF (MAF bZIP transcription factor F)
- PLEKHA5 (pleckstrin homology domain containing A5)
- PTGDS (prostaglandin D2 synthase)
- PTGS2 (prostaglandin-endoperoxide synthase 2)
- S100A6 (S100 calcium binding protein A6)
- SLAMF7 (SLAM family member 7)
- SPARCL1 (SPARC like 1)
- SPRED2 (sprouty related EVH1 domain containing 2)
- TCEAL9 (transcription elongation factor A like 9)
- TFF3 (trefoil factor 3)

Gene set: BRD-A73741725_-666_A375_6.0_h_10.0_um
